Organism: Mus musculus
Source: Enrichr library RNAseq Automatic GEO Signatures Mouse
Set type: genes differentially expressed between conditions of a GEO RNA-seq study

Up-regulated or higher (250):
Acsbg1, Acss2, Adam8, Adcy3, Adgrg1, Ak3, Angptl4, Ano8, Anxa1, Anxa4, Ap3s1, Apmap, Arl4c, Armc7, Arsb, As3mt, Atg4d, Atp5pd, Atp8b4, B3glct, B4galt5, Baiap3, BC035044, BC064078, Bsg,
Ca5b, Cchcr1, Ccl5, Ccnd3, Ccr2, Ccr5, Cd160, Cd226, Cd47, Cd48, Cd68, Cd7, Cd72, Cd80, Cd8a, Cd8b1, Cdc20b, Cep85, Cercam, Cerk, Chd9, Chpt1, Cish, Cmtm7, Cnbd2,
Coxfa4l3, Crtam, Ctla2a, Ctla2b, Ctsw, Cuedc2, Cx3cr1, Cyba, Dapk2, Dennd5a, Dmwd, Dnajc25, Dock5, Dpp9, Dpy19l1, Dse, Efcab7, Efhd2, Eif2ak3, Eif4e3, Elovl7, Eno1b, Eomes, Epas1, Epsti1,
Esm1, Esyt1, Etfb, Exosc8, F2rl3, Fam78b, Fanca, Fasl, Fbxl2, Fcgrt, Fgl2, Fgr, Fhl2, Gbp3, Gipc2, Glrx, Gm12253, Gnb1, Gng10, Golm1, Golm2, Gpc1, Gpd2, Gpr160, Gpr65,
Gpr68, Gsto1, Gzma, Gzmk, Gzmm, H2-Q10, Haao, Havcr2, Hid1, Hk2, Id2, Ifngr1, Il2ra, Ilk, Impdh1, Insl6, Itga1, Itgam, Itgax, Jaml, Jpt1, Katnb1, Klf11, Klrc2, Klrd1,
Klrg1, Klrk1, Lamb3, Lamc1, Larp1, Lmf2, Lrrk1, Lta4h, Ly6a2, Mad2l2, Map7d1, Mars1, Mbd4, Mdh1, Me3, Med12l, Med7, Megf9, Metrn, Mfge8, Mid1ip1, Mllt1, Mms22l, Mpnd, Mtmr1,
Myo1e, N4bp3, Ncald, Ncaph2, Nedd4, Niban2, Nod1, Nptn, Nrarp, Nt5dc2, Nup107, Odf2, Ogfrl1, Osbpl5, P2ry12, P3h4, Pa2g4, Padi2, Pald1, Palm, Paxip1, Pcdhga8, Pdgfb, Phf11a, Pik3r5,
Plac8, Plcg2, Pld3, Pld4, Ppp3ca, Prf1, Prps1, Prune1, Pxylp1, Rara, Rbm44, Rcn1, Rcn3, Reck, Recql, Recql4, Reep4, Ret, Rhbdf2, Rpn2, Rras2, Runx3, S1pr5, Samd3, Selenon,
Selplg, Sema4a, Sema6b, Serp2, Serpina3g, Shmt2, Slc27a4, Slc2a3, Slc35g1, Slc52a3, Slc7a5, Lat2, Slco3a1, Slco4a1, Smpd1, Smpdl3b, Snai3, Soat2, Acat2, Sp100, Sp140, Spats2, Stx1a, Stx2, Suclg2, Suox,
Tapbpl, Tcf3, Tex11, Tex30, Tfip11, Tm6sf1, Tppp3, Trak1, Trp53i11, Ttc7, Tubb3, Uap1, Ugcg, Usp11, Vars1, Wdr5, Wdr90, Wdr95, Zbed3, Zcchc18, Zdhhc8, Zeb2, Zfp512, Zyx

Down-regulated or lower (250):
Abcb9 Adk Afap1 Aff1 Aff3 Angptl2 Ankrd12 Hap1 Arf3 Arnt2 Asap1 Asb2 Ass1 Atcay Atosa Atp9a Bambi-ps1 Baz2b Bcl2 Bcl6 Bcl9 Bmf Btla Camk2d Ccdc141
Ccdc28b Ccm2 Ccr7 Cd200 Cd200r1 Cd22 Cd28 Cd2ap Cd4 Cd40lg Cd5 Cd53 Cd6 Cd81 Cd9 Cela1 Cemip2 Clec2i Cmya5 Coro2b Cpeb1 CR936839.1 Crppa Ctsb Ctss
Cxcr5 Cyth3 Ddit4 Ddx60 Decr1 Dennd2d Dnase1l3 Dusp6 Dynlt3 Eeig1 Egr1 Egr2 Ehd3 Elk4 Ephx1 Espn Ets1 Etv3 Etv5 Evi2a Evl Ext1 F2rl1 Faah Fam168a
Fam8a1 Farp1 Galnt11 Galnt9 Gjb2 Gm11346 Gpm6b Gpr155 Gpr55 Grcc10 Grhl1 H2-Ob H2-Q2 Heg1 Hivep2 Hmgn3 Hspa1a Hspa1b Hvcn1 Icos Ifi204 Ifi208 Ifi44 Ifih1 Igflr1
Ighd Ighm Ikzf2 Il1rl1 Il6ra Il6st Inpp4b Ipcef1 Irf2bp2 Isg20 Itga7 Itgb5 Itpkb Itpr2 Izumo1r Kbtbd11 Kcnn4 Klrb1f Lbh Lef1 Limd2 Lipo3 Lmbrd1 Lnx2 Maf
Mapk11 Mfhas1 Mgrn1 Mims2 Mpzl3 Mrps6 Ms4a4c Ms4a6c N4bp2 Nab2 Nek7 Nfatc1 Nfkb1 Nfkbiz Nsg2 Oasl2 Optn Id3 Orai1 P2rx7 Pacsin1 Padi4 Parp3 Pdcd1 Pdcd4
Pdk1 Pik3r2 Pink1 Pip4k2a Pitpnm2 Pkp3 Plekhg2 Plk3 Podnl1 Pou2af1 Pou6f1 Ppp1r16b Prkca Prnp Psen2 Ptger2 Ptpn6 Ptpn7 Rab6b Rabgap1l Ralgps1 Ramp3 Rapgef4 Rapgef6 Raver2
Rel Rere Retreg1 Rgs10 Rhoh Zfp36 Rnf213 Rps27 Rsad2 Samd10 Sdcbp2 Selenop Sema7a Sgms1 Sgsh Sh2b3 Sh3gl3 Slamf6 Slc26a11 Slc39a11 Slc9a9 Slfn1 Slfn2 Slfn5 Smco4
Smpdl3a Snx2 Spint2 St13 St6gal1 Stk39 Synj2 Tbc1d4 Tcf12 Tcf7 Tdrp Tent5c Tespa1 Tgfb3 Thada Tigit Timp2 Tlr7 Tmlhe Tnc Tnf Tnfaip8 Tnfrsf13b Tnfrsf25 Tnfrsf26
Tnfsf14 Tnfsf8 Tox Tox2 Traf1 Traf5 Treh Treml2 Trib2 Trim8 Tspan13 Tspan32 Ube2l6 Usp6nl Utrn Vwa5a Wdfy2 Wdr26 Xlr3b Zap70 Zbtb7b Zfhx2 Zfp318 Zfp36l1 Zfp467

Set: Thpok-Deficient Lcmv-Specific Retroviral Transduction GSE130475 1
Study: GSE130475
